Organism: Homo sapiens
Source: Harmonizome dataset GEO Signatures of Differentially Expressed Genes for Viral Infections
Set type: virus perturbation
Association: gene-virus associations by differential expression of gene following viral infection
Measurement: gene expression by microarray

Increased expression (300):
TRMT44, PLCH2, NONO, HYOU1, TIGD1, PGLS, CCNL2, MPP3, COL7A1, PIGG, RHOC, D2HGDH, JMJD6, AGER, IDI2, TBC1D3F, EIF2AK2, TOR2A, NFKBIA, RNF149, DOK3, MAMDC4, PTPRCAP, SLC27A3, ATOH8,
CHMP6, TXNL1, IFFO1, ATG16L2, RAP1GAP, GALT, JMJD4, CERS2, GPSM1, GSTT2, CARD8, WDR91, TJP1, P2RY2, KLC3, YRDC, TNFRSF25, GEMIN7, PVRIG, S100A3, HSD11B1, SPTBN5, TNNT1, AFG3L1P, ATG13,
ASH1L-AS1, IL18BP, ACAP1, EGFL8, HLA-A, ATAD3B, ELMOD3, IKBKB, MANF, CDC42BPB, PNKD, TMCC2, LOC100289090, TSEN54, MDK, GABBR1, ZNF550, PPAN, GGTLC2, MMP25, AKAP8, CARD6, CAPN1, PPP2R2A, TMEM44,
SLC25A29, F12, TRMT1, FKBP1B, CYP2D6, PUS7, CLDN15, CDK2AP1, GGA1, PPT2, ITPKC, SH3GLB2, MUTYH, NAP1L4, NAT9, IFI35, DCUN1D5, PNPLA7, LAMB1, GPR68, SRSF6, CPT1B, PUS1, ST3GAL1, CTU2,
HTR7, ERI3, PIP4K2C, PAN2, CYP4F11, NOS1, STX16, MT1H, ZC3HC1, CROCCP2, CD55, ANKRD23, ALS2CL, C1orf159, LOC286254, ANO9, P3H1, DUS3L, WDR77, PLEKHO1, DEDD, CHKB, ARHGAP33, TMEM198B, CACNB1,
TAMM41, HERC2P2, DLG4, CEACAM4, FCGR2A, IGFLR1, TRIB3, ZNF692, PGGHG, RFX5, BSG, HELZ, GRIPAP1, ZNF133, URM1, ETV7, POLR2H, CPD, IGFBP1, KANK3, GTPBP2, LOC100128288, RAB11FIP1, DUSP1, HMGN2P46,
ZNF623, MATCAP1, SCRN2, PGAM1, MTRNR2L6, SPATA31G1, UBE2L6, KRT19, TMEM171, NLRP1, GSPT2, FAM86B3P, GPC2, FUCA2, PITX1, CCR10, TOP3B, WDR4, SETDB1, VPS28, THOC6, PCGF2, PAQR6, ELF3, LMBR1L,
NOC2L, SPATA20, PCK2, ZC3H3, GPR39, TENT5A, IER3, MOB2, PILRB, ELOF1, C19orf38, MST1R, SF1, CLCN6, LYSMD1, ADM2, WASH2P, ARHGAP21, CDK10, ENGASE, PILRA, PFN1, SNHG12, STAG3L2, PRR5-ARHGAP8,
DTNBP1, ACOT11, MEF2D, FAN1, ACADVL, B3GLCT, SSR2, DIP2B, PYROXD2, PDIA4, CCNE1, DDX17, SPATA25, CHTOP, CLDN7, MARK2, MARK3, LZTR1, MST1, MARCKSL1, CORO7, FAM193B, PPP2R5B, DQX1, IFITM4P,
NEAT1, PPP4C, HBEGF, DNM1, RCN1, TEPSIN, HARS1, CNTROB, LOC155060, MCM2, TMEM120A, BHLHA15, POM121L4P, NECAB3, ANKRD13D, AP2S1, FAM95B1, HLA-H, ETFB, AHSA2P, LAT, JMJD7-PLA2G4B, INF2, CAPG, ABCC10,
OAS1, CBFB, NPLOC4, CD68, ARHGAP27P1, DDX11, PLAUR, PYCARD, TMUB2, SND1-IT1, SLC35F2, SPDYE3, DDX5, NSUN5P2, SYTL1, ERV3-2, IFIH1, HSPB1, NMT1, GON4L, S1PR2, CFB, PARP6, HERC2P7, HMGA1,
UQCC6, OPTN, RGL2, ZCCHC8, VILL, NFKBID, PTPA, LOC284837, IFI44, FLJ32790, ITGB1BP2, B3GNT8, JUNB, TSPAN15, IFITM3, IP6K2, MAFK, DNAJB5, LINC00174, MLKL, FHIP1B, SLC3A2, SLC25A42, MACROH2A2, ACVR2B

Decreased expression (300):
RP9, PSMD2, CBX1, GTF2A1, SNX24, SEC63, NUBPL, LSG1, FIP1L1, SNORD22, NDUFA6, FGD5-AS1, TFDP2, TSPAN31, METTL2B, PTEN, MAPK14, HIGD1A, DDX42, TRIP12, MFSD6, DET1, FAM76A, DDX24, ARMC10,
DDX55, RSU1, MALSU1, PPME1, CTSS, PIGC, COX7A2, TMEM14C, ALG1, LRRC57, PRKAR2A, MEF2A, MTLN, FBXO11, ARB2A, ZNF800, HEBP2, WASHC2C, ARHGEF35, RYBP, CCDC43, PRRG4, RFWD3, NUDCD2, P2RX4,
LGALS14, NSD3, ADGRA3, IST1, ZNF587B, PECR, TMEM242, SLC25A51P1, ANP32D, PMP2, SETD2, BRAP, LOC283788, ZCCHC17, THRAP3, EGLN1, SRP9, CSTF2T, CLDN16, UPF3A, CHST9, LINC00115, RALBP1, NDUFC2, MYH10,
RAB7A, MRPL42P5, H4C12, VTI1B, DLAT, FAHD1, EIF3A, CIB2, TXLNG, CDV3, MKRN2, DNAJC3, FASTKD5, UBAC1, HSPA9, VWA5A, TRAPPC4, ZNF664, BCL2L13, RPL37, CYP20A1, MMACHC, PLBD1, FKBP4, PADI1,
NUDT9, MDP1, PDCD2, GTF3C4, ST13, GGNBP2, MED18, LIAS, NPEPPS, EMC4, ZNF554, BAGE4, ZBTB10, COPA, LOC644656, USP4, RNASEH1, COQ6, ANKRD13A, RPL6, PRR14L, FGGY, PDE4DIP, LORICRIN, SCIN,
TMEM70, PIK3R3, LOC283861, CCNY, ATG2B, EEF1A1, KAT6B, ZFP91, SLC17A5, UBL3, SLC12A6, RNF8, RPS27A, NAA30, TK2, BOD1L1, DERL1, REXO4, ALDH9A1, FAABTP, ZC3H6, RBM23, CHCHD1, RABEPK, NDUFA12,
WARS2, DNAJC3-DT, THAP7, LSM6, PDCD1LG2, ADH5, NOLC1, QNG1, COX18, GCNT2, RNF130, KLHL27, ZNF818P, GABPB1-AS1, MRPL35, TPST1, KLHL12, SEPTIN6, TCTN3, KCMF1, HSD17B12, SEPHS1, SLC25A52, NOA1, UGT2B17,
IFNA16, PARN, ATP5F1E, UBE2G2, LOC641746, DHRSX, SEL1L, RPRML, MPHOSPH8, SSR3, DHFR2, GSTA5, MRPS9, IQGAP2, RPS20, RPL36A, ZCRB1, ARIH1, ARSK, ZC3H7A, PTP4A2, PAICS, EXT2, KRTAP4-6, C5orf24,
EIF3H, RAB14, CREBL2, USP32P1, HACD2, GTF2H3, PDZD8, TBC1D8, ZNF695, SECISBP2, FAM162A, LIFR-AS1, C15orf40, ARPC3, CEACAM3, GCOM1, TMEM131L, ZNF709, CRCP, GABPB2, CA5B, HSP90AB3P, PRSS12, RNMT, RPL36AP40,
YIPF2, KDM5B, PATJ, FLVCR1, PRKCE, FAAH2, SEPTIN3, BMI1, ISCA1, BECN1, CMC1, ERC1, STRBP, TMED7-TICAM2, TSLIG3A, HRH1, SPRYD7, HADH, FMC1, ANP32B, IWS1, TAF7, PFDN2, GBA1LP, HSDL1,
EPS15, RPL9, CAP1, UQCRC2, ADGRV1, MIMS2, KPNB1, NDUFB6, SECISBP2L, MUCL1, GLRX2, GTF3C6, HDLBP, RAB5A, ITPRID2, COPS9, B4GALT4, ZNF667, SLC26A1, AP1G1, IFNAR1, NCOR1, ENOX2, NECTIN3, ZNF850,
MPHOSPH6, ANO6, COX6C, MAPRE1, ZMAT2, ACYP2, C2orf15, ANTXR2, M6PR, SETD7, PNPLA4, RASGEF1B, CDKAL1, HIPK3, DPY19L4, AIDA, ATP8B1, SRP19, SUCLG1, GOLM2, ISCA2, TMEM33, CINP, SIX4, ALCAM

Gene set: SARS-BatSRBD_60Hour_23935999_GSE47960
Study: GSE47960
Link: http://www.ncbi.nlm.nih.gov/geo/query/acc.cgi?acc=GSE47960
